# CPC006 HT29 24H-BRD-K60219430-10.0

Organism: Homo sapiens
Source: Enrichr library LINCS L1000 Chem Pert
Set type: genes differentially expressed after treatment with a drug or compound
Resource: https://clue.io/

Up-regulated or higher (110):
- AASS (aminoadipate-semialdehyde synthase)
- ABCE1 (ATP binding cassette subfamily E member 1)
- ABI2 (abl interactor 2)
- ABI3BP (ABI family member 3 binding protein)
- ACOX3 (acyl-CoA oxidase 3, pristanoyl)
- ACSF2 (acyl-CoA synthetase family member 2)
- ADH5 (alcohol dehydrogenase 5 (class III), chi polypeptide)
- AGXT (alanine--glyoxylate aminotransferase)
- AK2 (adenylate kinase 2)
- AOC3 (amine oxidase copper containing 3)
- APOC4 (apolipoprotein C4)
- APOE (apolipoprotein E)
- ARHGAP28 (Rho GTPase activating protein 28)
- ARHGAP33 (Rho GTPase activating protein 33)
- ARHGEF5 (Rho guanine nucleotide exchange factor 5)
- ARID5B (AT-rich interaction domain 5B)
- ARPP19 (cAMP regulated phosphoprotein 19)
- ASGR2 (asialoglycoprotein receptor 2)
- B9D2 (B9 domain containing 2)
- BATF (basic leucine zipper ATF-like transcription factor)
- BEX4 (brain expressed X-linked 4)
- BIRC2 (baculoviral IAP repeat containing 2)
- BRCA2 (BRCA2 DNA repair associated)
- C2CD5 (C2 calcium dependent domain containing 5)
- C5 (complement C5)
- CA12 (carbonic anhydrase 12)
- CACNA1D (calcium voltage-gated channel subunit alpha1 D)
- CACYBP (calcyclin binding protein)
- CARD8 (caspase recruitment domain family member 8)
- CASP10 (caspase 10)
- CASP6 (caspase 6)
- CBFA2T2 (CBFA2/RUNX1 partner transcriptional co-repressor 2)
- CBLL1 (Cbl proto-oncogene like 1)
- CCDC106 (coiled-coil domain containing 106)
- CCDC144A (coiled-coil domain containing 144A)
- CCHCR1 (coiled-coil alpha-helical rod protein 1)
- CCL17 (C-C motif chemokine ligand 17)
- CCL25 (C-C motif chemokine ligand 25)
- CD4 (CD4 molecule)
- CDC14A (cell division cycle 14A)
- CDC20 (cell division cycle 20)
- CDH3 (cadherin 3)
- CDK2 (cyclin dependent kinase 2)
- CDS2 (CDP-diacylglycerol synthase 2)
- CFI (complement factor I)
- CLCN7 (Cl-/H+ antiporter 7)
- CLN5 (CLN5 lysosomal BMP synthase)
- CLPX (caseinolytic mitochondrial matrix peptidase chaperone subunit X)
- CNPPD1 (cyclin Pas1/PHO80 domain containing 1)
- CPNE6 (copine 6)
- CSTF1 (cleavage stimulation factor subunit 1)
- DDX31 (DEAD-box helicase 31)
- DLGAP4 (DLG associated protein 4)
- DNAJC6 (DnaJ heat shock protein family (Hsp40) member C6)
- DNAJC9 (DnaJ heat shock protein family (Hsp40) member C9)
- DPT (dermatopontin)
- DSG2 (desmoglein 2)
- DTL (denticleless E3 ubiquitin protein ligase adapter)
- EMG1 (EMG1 N1-specific pseudouridine methyltransferase)
- EP400 (E1A binding protein p400)
- EPRS1 (glutamyl-prolyl-tRNA synthetase 1)
- ERBB3 (erb-b2 receptor tyrosine kinase 3)
- FOSL1 (FOS like 1, AP-1 transcription factor subunit)
- GHR (growth hormone receptor)
- GMNN (geminin DNA replication inhibitor)
- GNAI2 (G protein subunit alpha i2)
- GTF2H2B (general transcription factor IIH subunit 2B (pseudogene))
- HIGD1A (HIG1 hypoxia inducible domain family member 1A)
- HNF4A (hepatocyte nuclear factor 4 alpha)
- IL22RA1 (interleukin 22 receptor subunit alpha 1)
- ING1 (inhibitor of growth family member 1)
- ITGB5 (integrin subunit beta 5)
- JUN (Jun proto-oncogene, AP-1 transcription factor subunit)
- KCNH6 (potassium voltage-gated channel subfamily H member 6)
- MAIP1 (matrix AAA peptidase interacting protein 1)
- MPC2 (mitochondrial pyruvate carrier 2)
- NAXD (NAD(P)HX dehydratase)
- NOP14-AS1 (NOP14 antisense RNA 1)
- NOTCH1 (notch receptor 1)
- NR4A3 (nuclear receptor subfamily 4 group A member 3)
- NUDT7 (nudix hydrolase 7)
- NVL (nuclear VCP like)
- PCM1 (pericentriolar material 1)
- PKP3 (plakophilin 3)
- PLS1 (plastin 1)
- PLXDC1 (plexin domain containing 1)
- PLXNA1 (plexin A1)
- PODXL (podocalyxin like)
- PROS1 (protein S)
- RAP1GAP (RAP1 GTPase activating protein)
- RFPL2 (ret finger protein like 2)
- RPAIN (RPA interacting protein)
- RPL31 (ribosomal protein L31)
- SDHAF3 (succinate dehydrogenase complex assembly factor 3)
- SLC27A3 (solute carrier family 27 member 3)
- SLC38A7 (solute carrier family 38 member 7)
- SMC1A (structural maintenance of chromosomes 1A)
- SNCA (synuclein alpha)
- SPPL2B (signal peptide peptidase like 2B)
- SQLE (squalene epoxidase)
- SRGN (serglycin)
- SYK (spleen associated tyrosine kinase)
- TALDO1 (transaldolase 1)
- TANC2 (tetratricopeptide repeat, ankyrin repeat and coiled-coil containing 2)
- TMEM267 (transmembrane protein 267)
- TNFRSF11B (TNF receptor superfamily member 11b)
- TRIM13 (tripartite motif containing 13)
- TRIM2 (tripartite motif containing 2)
- VWA7 (von Willebrand factor A domain containing 7)
- ZNF821 (zinc finger protein 821)

Down-regulated or lower (57):
- ACTL7A (actin like 7A)
- ADRA1A (adrenoceptor alpha 1A)
- ALDH3A1 (aldehyde dehydrogenase 3 family member A1)
- ANK3 (ankyrin 3)
- AP1S1 (adaptor related protein complex 1 subunit sigma 1)
- ATP5MJ (ATP synthase membrane subunit j)
- ATP6V0A4 (ATPase H+ transporting V0 subunit a4)
- ATP8B2 (ATPase phospholipid transporting 8B2)
- AURKA (aurora kinase A)
- BBS4 (Bardet-Biedl syndrome 4)
- BRCA2 (BRCA2 DNA repair associated)
- CABIN1 (calcineurin binding protein 1)
- CARHSP1 (calcium regulated heat stable protein 1)
- CCND2 (cyclin D2)
- CCND3 (cyclin D3)
- CIAPIN1 (cytokine induced apoptosis inhibitor 1)
- CNIH1 (cornichon family member 1)
- CTSS (cathepsin S)
- DAXX (death domain associated protein)
- DDX6 (DEAD-box helicase 6)
- DHRS2 (dehydrogenase/reductase 2)
- DICER1 (dicer 1, ribonuclease III)
- DNAH17 (dynein axonemal heavy chain 17)
- DOCK6 (dedicator of cytokinesis 6)
- DPP4 (dipeptidyl peptidase 4)
- DPP6 (dipeptidyl peptidase like 6)
- DTNA (dystrobrevin alpha)
- EID1 (EP300 interacting inhibitor of differentiation 1)
- EXOSC4 (exosome component 4)
- FBXO9 (F-box protein 9)
- GFI1B (growth factor independent 1B transcriptional repressor)
- GFRA2 (GDNF family receptor alpha 2)
- HAVCR1 (hepatitis A virus cellular receptor 1)
- HCG4B (HLA complex group 4B)
- HFE (homeostatic iron regulator)
- HMGCS1 (3-hydroxy-3-methylglutaryl-CoA synthase 1)
- IFNA2 (interferon alpha 2)
- ITGB5 (integrin subunit beta 5)
- LPGAT1 (lysophosphatidylglycerol acyltransferase 1)
- MRPL19 (mitochondrial ribosomal protein L19)
- MYO1F (myosin IF)
- NPAS2 (neuronal PAS domain protein 2)
- NPC1 (NPC intracellular cholesterol transporter 1)
- NPM1 (nucleophosmin 1)
- NRXN2 (neurexin 2)
- OXCT1 (3-oxoacid CoA-transferase 1)
- PLCB3 (phospholipase C beta 3)
- PRUNE1 (prune exopolyphosphatase 1)
- PSMD10 (proteasome 26S subunit, non-ATPase 10)
- RPN1 (ribophorin I)
- SEC63 (SEC63 protein translocation regulator)
- SINHCAF (SIN3-HDAC complex associated factor)
- SMYD3 (SET and MYND domain containing 3)
- TMEM242 (transmembrane protein 242)
- TNIP1 (TNFAIP3 interacting protein 1)
- ZNHIT3 (zinc finger HIT-type containing 3)
- ZRSR2 (zinc finger CCCH-type, RNA binding motif and serine/arginine rich 2)
